Essential genes in a 322134S Saccharomyces cerevisiae strain in 322134S
Saccharomyces cerevisiae, BioGRID ORCS

sgRNAs were designed using the Saccharomyces_cerevisiae_S288c reference genome but experiments were performed in strains of interest in order to compare essentiality across strains.|Experiment performed in 322134S strain

Cells: 322134S (Saccharomyces cerevisiae)
Setup: Timecourse, 5 Days
Phenotype: cell proliferation
Library: S. cerevisiae CRISPRn library (Liu, 2022) (CRISPRn, knockout, Cas9)
Format: Pool, negative selection
Genes scored: 5630
Analysis: MaGeCK
Hit criterion: Score.1 (MaGeCK Score) < 0.1 AND Score.3 (FDR) < 0.05
Study: Wang Y (2022), PMID 35482054

Hits (1359):
ICE2, KGD4, DIB1, GCR2, YDL022C-A, ATP15, AXL1, SDH4, NOP1, ERB1, ANB1, GPI19, KRE9, SRP72, COQ6, SNF5, CIK1, AIM41, PMT1, YER039C-A, BIK1, GLE2, RFT1, IES3, NAM8,
ARC18, GUA1, BRO1, RPC10, RPS14A, YER152C, FPK1, ADK1, GDH1, RPO26, AUR1, ENT4, NAB2, TNA1, RRG7, CDC33, SEC13, BUD20, SHE9, TRM112, HUA1, PET117, PMI40, ACT1, ADY2,
NUP42, NBL1, DOC1, HAP3, SPT7, RPL32, UTP18, LAS21, AIM6, ZIM17, FMP32, SAM35, MPS1, PRP8, RPL2A, YML6, PCP1, FUM1, RPB8, SPC19, LYS4, ALG6, MRPS12, GLY1, SEC9,
TIM54, MOB2, SDH5, TPS2, AHC1, COQ10, BOL3, IGD1, SAP155, QCR8, PIF1, CAB4, AIM3, PFY1, KRR1, OST4, PET123, NEW1, RPL39, ROT1, SEC24, UBA1, RVB2, GLO3, SUP35,
CPP1, HIS7, VPS29, KIN2, SDS24, VTS1, MRX15, MLC1, ANP1, NOP6, SSL1, HTA2, GLN1, YIL055C, CBS2, TVP38, RPN6, ZAP1, SEC18, CST6, FYV10, MAM1, EXG1, UTR5, GCD2,
ISA1, DPB2, ATG15, SGM1, APM1, MRPL13, RRT14, NRD1, CCL1, TRM9, SEC65, QNS1, GEA2, CCR4, SIR2, PCM1, EHD3, TIM12, HHO1, LAS1, RPT5, SOL1, MIN9, TAF9, CKA2,
ERP3, GEF1, YAK1, CNM67, LEM3, RFM1, YSC84, LUC7, MRPL23, BXI1, SIC1, SYP1, TIM9, ICP55, YJR015W, ATP5, MDH2, PAU5, PFK1, VAC7, SYN8, YNG2, SND2, SCO2, HCA4,
GON7, VPS51, SRV2, FIP1, CKB2, TGS1, CUP2, RPC37, YKT6, PMS1, RPS25A, RAM2, RSM19, OST2, ACL4, GPT2, RML2, RPL15A, GTF1, GSH1, SHP1, LST8, SNT1, SRB6, RLP24,
EFM4, GBP2, ARG4, LLP1, TSC10, BCS1, MRPL20, RPC19, EGO2, BAP3, NCS6, SCS3, ARC40, FUR4, SAS10, CFT1, RNT1, DIM1, SES1, RPS20, MET4, IFA38, ARO2, RPL5, CDC34,
RAP1, NTF2, VAC17, YMR272W-B, UBP7, HNM1, ERG27, BRX1, INO4, THR1, URA7, MCH5, FMP25, MTG2, SMP3, NUP85, PRY2, USE1, CHO1, AAH1, HTS1, URA2, TFG1, ILV3, CCW12,
RFC3, RPL18B, PRP43, RUP1, RNA1, TOM20, ATP11, DPM1, YLL056C, PAC10, FSF1, ILT1, MET12, RGT1, CUB1, TEM1, SRM1, TUB3, TFC6, RPL6A, PET494, SNX3, WRS1, COX19, APC11,
RHO3, ATE1, PGC1, BBP1, ATP17, RTG1, CDC4, ASR1, RSA3, NAR1, BNA4, TPS1, CDC24, FMP42, HEM1, YPT35, HUT1, NAT3, ATG44, FAP7, PST2, CDC16, RAD51, KRE1, ABD1,
TPO5, YIL102C, IES6, ESF1, TAF8, RET3, TOM6, MSH2, PIB2, SUA5, PET8, GET2, TCP1, TAF14, ARO1, HSP60, MMM1, SRP1, SNA4, TFC3, LYS1, PHO85, MMP1, PTP3, DYN2,
TKL1, PNT1, TDH2, TPM1, NIF3, GPA1, PDS1, ARC15, SMX3, ATM1, MEO1, CAK1, RPL12B, MIR1, SAS4, OSH2, RAX2, RRP7, SEC23, SPC72, PEP1, BSC1, ILV1, APT2, NRM1,
ORC2, PRE2, EFR3, RTT101, CDC26, RPF2, NUD1, CLP1, MRX14, SAM50, FMP23, SDA1, CYC3, VMA3, MED7, GUT2, NOP58, UTP11, TIF5, POP3, DSE3, RFX1, EMP47, RIM1, SPC25,
NUP170, ISC1, COX12, HRT1, VAM7, ELP3, INM2, SCO1, RAT1, FMP46, STM1, MIC60, DUG1, PKP1, MST1, GUT1, RPL42A, CCM1, PHS1, OAF1, MTR4, ATC1, ERV25, ERG20, NUP57,
BUR2, CCA1, NIP1, ARG81, SRC1, SPC34, CDC19, DDE1, HRR25, PUB1, CDC3, PRP39, LCB1, HSU1, DGR1, STI1, MDM1, YRB2, YFR018C, YHR020W, ALG3, CDC42, PCC1, SUR7, SLU7,
FUN14, PRP38, DDI1, PRM15, UBC9, CDH1, FOL2, STL1, ACL1, CYC8, RPB5, RRP3, UBP16, HOM6, DCS1, PSE1, MCM4, TRM11, YDL211C, LSG1, PRS3, SNQ2, IMG1, CDC36, AHK1,
ORT1, MRX4, NFS1, GTR1, URA8, TDA5, RRN5, MRPL8, EBP2, RPB11, YDR114C, EPS1, TYS1, DAL2, TDA1, RPS23A, MRP7, TOS1, MAK5, SUC2, PRE7, HES1, SMF2, ALG1, AVT2,
MMS1, CYS3, BIR1, UBC4, INP53, CDC48, RVB1, HEL1, MCM10, AGP2, ITR1, VMA21, GTA1, TIM17, RPS21A, GAG1, HOM2, ERG1, SYF2, PCL6, ARP7, GAT1, UBX4, RTS1, URA6,
SCS2, YMR1, HSL1, YKR041W, HOM3, COQ5, YHC1, AFR1, UBX5, PEF1, HEM14, MMT1, MEI5, TUP1, MMR1, ATG1, YER079W, RPT1, ENT1, RPS29A, COP1, NSG2, YPL039W, RPL27B, CHC1,
OPI3, SBA1, POT1, KAR2, SAM37, PUP2, SOD1, RFA2, MNN10, ADE12, ERG13, SCW10, LCL1, TSA1, UTP15, EDE1, YMR099C, CCT2, VPS53, RPC40, BUB2, GCD14, PMD1, HST4, SPT21,
PPE1, TIF4631, MPC3, LTE1, TML25, RTS2, YMR206W, OM14, JNM1, QRI1, SOM1, UBS1, VLD1, GND1, HSP10, MRE11, CKS1, SLX8, GAR1, SHE2, PSP2, KIC1, ATP1, PEX2, SEN1,
MCM5, MAK16, FSH3, RPL43B, ERG28, POL30, YPT1, UIP5, DCN1, YGR079W, SPT10, MED6, RRB1, ATG31, TBS1, GCD11, VMA11, RPP1A, MTF2, MIX17, YDL144C, PSF3, MGA1, IOC3, HOP1,
DBR1, GID8, BRN1, DPH1, GAS1, UBC1, CRS5, CDC31, PHO8, AXL2, HSP42, RPL27A, FMN1, POL5, EGD2, CYT1, EUG1, DBP2, THI3, SAR1, TRM2, CSE4, QDR3, AAN1, DPI35,
EGD1, SDT1, MPE1, TFC1, WWM1, RIB2, LEU3, USB1, IMA1, DHR2, IOC4, CDC6, GIC2, RPN1, SWH1, CET1, SMI1, OSW7, SUR1, ECM13, GPI13, ELM1, YME1, YFR057W, RCI37,
ADE13, YKR045C, PEX4, REE1, YKE2, ARE1, ASN1, RPB10, SSA4, UBX2, MRPL51, SEC3, WSC4, PRP3, RRP14, DUS3, YNG1, KAR1, URA1, NHP2, SEN15, NCL1, RAD6, AME1, TMA17,
RQT4, GLO4, COQ1, RPS5, RPS16A, RPS3, DAD3, ERG12, UMP1, HPA3, GDH3, PIP2, RMI1, KXD1, PWP2, UGA1, NCE103, EMA19, RPR2, PEP12, GPI1, RPT6, SLM5, SIT4, ATG14,
LTP1, DEP1, POP1, SQT1, PRO3, ATG36, UBC6, BIM1, TRE2, YAE1, PMT5, ADO1, PTK2, NIP100, COT1, DAP1, ROX1, PIN4, CPR3, RCN1, GCD1, ELP4, XYL2, SBH2, PKH3,
YIA6, VPS34, SSS1, ATP10, PCF11, VPS52, RPS12, EEB1, HEM13, GOS1, SNO1, ARA1, ERF2, DBP8, CBK1, PAC11, REF2, VRP1, YBR219C, ATG2, YGL108C, WHI3, MTC5, MRS6, CTF8,
PTM1, TPD3, LAP2, DOG1, SER1, DDL1, RAD53, INN1, NUT2, YEH2, PEX35, RGD1, IME2, RSC8, SNT2, CCT4, RRP46, SRP54, CAP2, MED4, MET6, DBP6, GAS3, KHA1, KTI11,
BAT1, MAK11, KRS1, QRI5, MTM1, STP22, CSM1, MGE1, VHS1, ESF2, BSD2, TFB5, MRPL4, SLY1, SOD2, FRT1, SWF1, MAS2, RPS21B, YGR109W-A, MRPS16, PRP6, GSY2, ECO1, PGI1,
CAB5, CLB4, GET3, IPT1, VMA2, DBF4, CBP3, MGM101, DOG2, SLM3, NTR2, MTW1, CSA1, RRN3, KIN3, PDI1, RIB1, EPL1, VMA4, PIN3, UBP14, SAC6, TRS33, SWT1, VPS17,
AQY2, NGR1, BRR6, CIT2, BUD7, TIF2, PRO2, RPL11B, OKP1, UTP10, ARA2, LOG1, YPL108W, LEE1, STE3, MLC2, RPL29, GRC3, ERG4, RPN10, ARP5, YHL008C, HMI1, YNL040W, PEX12,
SNF7, AQR1, ENV9, IPA1, CIS1, TUB2, RPL33A, ARG3, MIC27, FYV7, CPR7, POL12, EAP1, GLC7, RPL9B, IST2, NMA2, BUR6, SYO1, COQ4, CNB1, CBF5, COX23, AIM26, FKS1,
ELP2, SLN1, ASF2, ERP2, CHZ1, TFC8, MIP1, ASP1, HAS1, ARP1, UPS2, SRB8, PRE3, VPS27, APC1, YBL055C, MRPL10, CBF1, GLD1, PRT1, DMA2, COX11, GDB1, NUP159, NDC80,
ERG5, PEX17, GAS4, LOA1, SDL1, MTQ2, RPB3, ACF2, MRS2, GAT3, SMM1, FPS1, POR1, STP1, YEF3, SDP1, STT3, RDS3, RPC82, RSM10, GPB2, RPO21, PRE8, NAG1, ERG3,
RPA190, DSL1, SQS1, PGA2, GAC1, ISY1, RFU1, RET2, RPL8A, PEA2, IMP4, RPG1, NCB2, MMS4, SDH2, RPS27B, YDR169C-A, SWC4, YBL044W, YSW1, ERG29, ARN2, GCV3, YCG1, SNL1,
REC107, IMG2, USO1, TAE1, NUP60, RIT1, MGM1, MET14, LUG1, BIL1, SLM4, JEM1, NUP116, SWI4, MCA1, YTA6, YKR075C, POL3, DSS1, AFG1, MHP1, ADE17, OPY1, CPR5, YAL037C-A,
YLR285C-A, YCX1, YSF3, PUP3, HSK3, YJL206C, SKN7, RPL3, YPL245W, RPC11, PSY3, AFT1, MRPL28, MRPL19, TFS1, DGA1, GCD10, SEC21, EMC6, SPT6, DIP2, DSS4, MRPL25, VPS36, BRE5,
CPP2, IST1, YBL028C, SMB1, PRP22, SDH8, PKC1, CPR6, CLC1, SPT16, SML1, NOC2, RPS2, ZUO1, AMS1, PUF3, PDH1, LSM7, MMF1, RSM7, FIS1, NUP49, MSS51, TVP15, YMC2,
KTR6, BDP1, CHS6, PHO87, DCC1, CWC27, MSM1, RPF1, PMA1, AIM23, PRM10, OPT1, RPS18B, SEC61, YBR062C, TIM50, OST5, YJR098C, TRR2, MRX6, SLA2, TCB3, FUS1, DYS1, PIS1,
NSP1, PRS5, YMR187C, MAP1, RRP9, NOP12, KRE5, PTC4, YMR084W, MNN5, NSE4, UFE1, ATP23, DIA3, EFM6, GIM3, RPS19B, VMA5, NSR1, UTP8, GMC2, DUO1, CSE2, COG1, YHC3,
CRP1, ARC1, RRT8, IPP1, SKP2, PRP5, CCT5, CSG2, SPC29, NPL3, SUB2, PPA2, URB1, SPC110, CWH41, BMT2, POP4, VPS71, MFG1, LEU1, RPN3, GGA1, RPA43, CWC21, ERO1,
TMH11, SLC1, ATP14, LCL2, RRP6, MDM32, SGF11, CAT8, THI21, TRM8, YOL153C, SEC1, SUV3, NTC20, FDC1, NTH1, YKL033W-A, HER1, YAT1, SMC3, ROQ1, RRN7, COM2, ROY1, FRT2,
NDC1, PBI2, MRPL33, ACO2, SLA1, MIH1, SSL2, YOL097W-A, MNT4, PIL1, SUN4, ERG8, EMI2, REC114, DFR1, NDE1, MRPL15, YPR172W, RPL17B, STB5, RPL21B, GPI14, YPT10, MPP10, RPS22B,
RPC25, YJR056C, ICS2, VTC2, YNL046W, RPP2A, CUS1, SFT1, MSN1, RSC3, YKL162C, SXM1, IBD2, TIF1, DSK2, GPM1, YLR358C, TRM7, LEO1, CPR4, YEL067C, PDA1, YJL193W, PAM1, VTA1,
CBC2, NMD3, OLA1, CKB1, RPL42B, HHF1, SCY1, YCR043C, ECM33, RPP0, MET30, RRP45, HFI1, JIP5, FHL1, MGR2, AIM21, FCY21, FMP16, MLO127, CST26, RPL21A, SEC10, YRB30, RAV2,
RTG3, EMP46, SRP40, AKR1, KRE33, VAS1, ANR2, RAD50, RPN8, YFS1, HSL7, HEK2, SAC7, DIS3, TMS1, TOM71, MMT2, GEP3, MRPS5, CDC12, SNF2, MDM10, PIC2, ISA2, PDR16,
GUD1, LDB7, MCM21, RSA4, SPO7, MTR2, SPO77, SLD3, NSA2, MRPL49, NBP1, PFA4, MSN5, TDA3, RPS8B, ESS1, MET28, SOL3, SIP1, GIP1, STB1, ERG10, SPG5, CDC1, YCR024C-B,
GAS2, DOA4, ADE4, ULS1, SME1, GYP6, NAB3, NOC4, YHK8, FCY2, ATP7, VMA13, MRPL6, ATP19, NPR2, RMD9, ASC1, DLD1, SYT1, LSM1, UTP7, NOP15, YPL247C, UBX6, MIM2,
NKP2, TIF3, YRM1, ZRT3, YPR063C, YCT1, SGF29, SER3, RPL33B, YLR030W, CUE1, NSA1, MRX18, RPS11B, YCL021W-A, RPA12, HIT1, KAE1, TRM10, UTP14, FCF1, HOT1, SUA7, YOR268C, FCF2,
CWC25, TAH18, KGD1, PUF4, ATG23, KAP95, YAP1, PBS2, RPS15, HSP150, RPA14, MHR1, MRPL11, BOS1, GTT2, ADE3, HTZ1, RCN2, ERG9, DAD4, HFM1, PPQ1, SPE3, CCC2, YOR019W,
ARP3, IKS1, YNL034W, MCY1, TMA20, YRR1, PET127, TUF1, HDA2, CDC23, VPS1, IML3, PAN1, MTR3, DAD2, VPR1, NAF1, TRS20, RSC4, CDC8, CCT6, FOL3, ATP3, YKL063C, FKH1,
ISD11, OST3, OSM1, YGL140C, TOR2, RBA50, TCA17, SSE2, VMA16
